CPC015 MCF7 24H-mitomycin c-10.0
Homo sapiens, Enrichr library LINCS L1000 Chem Pert

Set type: genes differentially expressed after treatment with a drug or compound
Resource: https://clue.io/

Up-regulated or higher (75):
LOX, UBQLN2, NPM1, NR2F6, NSUN5P1, GPATCH1, RARB, GALR2, GMPPA, LMO4, PPP6R1, CCL17, CARD8, NPM3, C11orf58, NOX4, LOXL1, LIG3, RAB3GAP2, ESR1, DPT, NOS2, AAGAB, TDRD3, NTRK2,
LOC145678, OPRPN, DDB2, PRX, CNMD, NRXN2, PKP3, KNL1, KCNJ12, CYP1A2, NSUN5, NUBP2, NEU2, PRDM5, NOP14-AS1, PNLIPRP2, ATXN2L, HUNK, HEBP1, AP1S1, PLEKHH3, HAB1, HAVCR1, KDM4A, B9D2,
PTPRC, ENTPD4, BIN3, ART3, PIP4K2A, CLIC1, DTNA, NPR3, AASS, UBE2C, GHR, PATJ, ESD, GSTT4, JMJD7, SH3BP5, ATP2B1, ITGB3, CNPPD1, APOA1, KIF18B, TCF12, CEP72, EIF3B, PRDM9

Down-regulated or lower (110):
- AASDHPPT (aminoadipate-semialdehyde dehydrogenase-phosphopantetheinyl transferase)
- ACSBG2 (acyl-CoA synthetase bubblegum family member 2)
- ACTB (actin beta)
- ACTR5 (actin related protein 5)
- ADRB2 (adrenoceptor beta 2)
- AGK (acylglycerol kinase)
- AIPL1 (AIP like 1 HSP90 co-chaperone)
- AKAP10 (A-kinase anchoring protein 10)
- ALDOC (aldolase, fructose-bisphosphate C)
- ARF4 (ARF GTPase 4)
- ARHGAP25 (Rho GTPase activating protein 25)
- ARHGAP35 (Rho GTPase activating protein 35)
- ARL3 (ARF like GTPase 3)
- ARRB2 (arrestin beta 2)
- ARSL (arylsulfatase L)
- ASB1 (ankyrin repeat and SOCS box containing 1)
- ASMT (acetylserotonin O-methyltransferase)
- ASPHD1 (aspartate beta-hydroxylase domain containing 1)
- ASPN (asporin)
- ATP2A3 (ATPase sarcoplasmic/endoplasmic reticulum Ca2+ transporting 3)
- ATP2C1 (ATPase secretory pathway Ca2+ transporting 1)
- ATP6V1D (ATPase H+ transporting V1 subunit D)
- ATP9A (ATPase phospholipid transporting 9A)
- ATXN7L1 (ataxin 7 like 1)
- BLNK (B cell linker)
- BLOC1S1 (biogenesis of lysosomal organelles complex 1 subunit 1)
- BMP7 (bone morphogenetic protein 7)
- C2 (complement C2)
- C2CD2 (C2 calcium dependent domain containing 2)
- C6orf47 (chromosome 6 open reading frame 47)
- CACYBP (calcyclin binding protein)
- CADM4 (cell adhesion molecule 4)
- CALCRL (calcitonin receptor like receptor)
- CALML5 (calmodulin like 5)
- CALR (calreticulin)
- CAMK2B (calcium/calmodulin dependent protein kinase II beta)
- CANX (calnexin)
- CAPNS1 (calpain small subunit 1)
- CAPRIN1 (cell cycle associated protein 1)
- CASP3 (caspase 3)
- CCL18 (C-C motif chemokine ligand 18)
- CD3G (CD3 gamma subunit of T-cell receptor complex)
- CD4 (CD4 molecule)
- CD47 (CD47 molecule)
- CD86 (CD86 molecule)
- CENPC (centromere protein C)
- CIAO3 (cytosolic iron-sulfur assembly component 3)
- CLCA2 (chloride channel accessory 2)
- CLUL1 (clusterin like 1)
- CNIH1 (cornichon family member 1)
- COA1 (cytochrome c oxidase assembly factor 1)
- COASY (Coenzyme A synthase)
- COG7 (component of oligomeric golgi complex 7)
- COPS8 (COP9 signalosome subunit 8)
- CREBBP (CREB binding lysine acetyltransferase)
- CYP1A1 (cytochrome P450 family 1 subfamily A member 1)
- DDX19A (DEAD-box helicase 19A)
- DIAPH1 (diaphanous related formin 1)
- DTX3 (deltex E3 ubiquitin ligase 3)
- EEF1D (eukaryotic translation elongation factor 1 delta)
- EID1 (EP300 interacting inhibitor of differentiation 1)
- EIF3M (eukaryotic translation initiation factor 3 subunit M)
- ELAVL1 (ELAV like RNA binding protein 1)
- EML3 (EMAP like 3)
- ESRRA (estrogen related receptor alpha)
- FAM13A (family with sequence similarity 13 member A)
- FBRS (fibrosin)
- FBXO11 (F-box protein 11)
- FERMT2 (FERM domain containing kindlin 2)
- FEZ1 (fasciculation and elongation protein zeta 1)
- FFAR3 (free fatty acid receptor 3)
- FGFR2 (fibroblast growth factor receptor 2)
- FOXG1 (forkhead box G1)
- FUBP1 (far upstream element binding protein 1)
- GAR1 (GAR1 ribonucleoprotein)
- GDNF (glial cell derived neurotrophic factor)
- GFI1B (growth factor independent 1B transcriptional repressor)
- GGCX (gamma-glutamyl carboxylase)
- GPER1 (G protein-coupled estrogen receptor 1)
- GPR161 (G protein-coupled receptor 161)
- GPR37L1 (G protein-coupled receptor 37 like 1)
- HCG4 (HLA complex group 4)
- HDC (histidine decarboxylase)
- HESX1 (HESX homeobox 1)
- HEXA (hexosaminidase subunit alpha)
- HFE (homeostatic iron regulator)
- HROB (homologous recombination factor with OB-fold)
- IFNA2 (interferon alpha 2)
- INPP1 (inositol polyphosphate-1-phosphatase)
- JADE2 (jade family PHD finger 2)
- KLF9 (KLF transcription factor 9)
- LINC01558 (long intergenic non-protein coding RNA 1558)
- MINDY1 (MINDY lysine 48 deubiquitinase 1)
- MNAT1 (MNAT1 component of CDK activating kinase)
- MSH6 (mutS homolog 6)
- NPC1 (NPC intracellular cholesterol transporter 1)
- NUSAP1 (nucleolar and spindle associated protein 1)
- PAIP1 (poly(A) binding protein interacting protein 1)
- PPP1R14B (protein phosphatase 1 regulatory inhibitor subunit 14B)
- RAI14 (retinoic acid induced 14)
- RETREG2 (reticulophagy regulator family member 2)
- SKIC2 (SKI2 subunit of superkiller complex)
- ST6GAL1 (ST6 beta-galactoside alpha-2,6-sialyltransferase 1)
- STAT5B (signal transducer and activator of transcription 5B)
- STXBP2 (syntaxin binding protein 2)
- TMCO1 (transmembrane and coiled-coil domains 1)
- TMEM97 (transmembrane protein 97)
- TRAPPC6A (trafficking protein particle complex subunit 6A)
- ZMYM2 (zinc finger MYM-type containing 2)
- ZNF862 (zinc finger protein 862)
